Gene list: CRCGN015_MCF10A_48H:D08
Species: Homo sapiens
Database: Harmonizome dataset Carcinogenome Chemical Perturbation Carcinogenicity Signatures
Description: 2,4-dinitrotoluene 33.32 um perturbation at 48 h in MCF10A (Carcinogenome)
Set type: small molecule perturbation
Association: gene-small molecule perturbation associations by differential expression of gene following small molecule perturbation
Measurement: gene expression by L1000 assay

Increased expression (71):
RELB, SLC37A4, GRB10, IKBKE, OR7A5, PRKG2, ACTL6A, SPIB, CTLA4, PRELID3A, CLPTM1, NR1H3, IHH, PIK3CA, PSTPIP1, PRMT3, IL21, SLC14A2, TENM1, GAR1, STEEP1, APLNR, B4GALT3, ZNF282, CIDEB,
OR51E2, SLC17A4, SLC4A1, ONECUT2, TRPM6, EPB42, TRIM49D2, CLASRP, BCL3, MYBPC1, KCNJ13, CHN1, CRYGB, ERBIN, USH1C, GADD45GIP1, IL1RAPL2, WIF1, CXCL13, OR1A1, TESPA1, MARK3, SLC39A14, MAF, MEPE,
TRAPPC4, FBXO46, MEP1B, PTPRJ, EMID1, CLUL1, SSX4B, LRRC40, LAIR2, CD5L, KRT16, TMCC2, NOL3, AUH, CNTNAP2, DNTTIP2, DNM2, KRT1, ZNF280A, ADAMDEC1, RAB3IL1

Decreased expression (35):
PLK2 RGS2 NCK1 PPP2R5E ANXA3 SCYL3 MFAP4 TENT5A FLNA CHRDL1 PABPC3 ELF3 CTNNBL1 KHDRBS3 XPNPEP1 LAMA2 ASRGL1 JAK1 EIF4ENIF1 EPM2AIP1 GAB2 KHDC4 CRYBG3 SETBP1 SMAGP
THBS4 ING1 MGMT RAB11FIP1 PLSCR4 GORASP1 L1TD1 OLFML3 FLRT3 FBXW7
